Organism: Homo sapiens
Source: Enrichr library LINCS L1000 Chem Pert
Set type: genes differentially expressed after treatment with a drug or compound
Resource: https://clue.io/

Up-regulated or higher (43):
ANGPT1, ENPP2, PEG3, NIBAN1, PBX3, CRYAB, NEFL, AHSA1, FLRT2, BEX1, DLC1, MX1, RTN1, CRIM1, HSPA1A, KRT19, MT1M, ALCAM, GABBR2, HSPA8, PLA2G2A, PTX3, TIAM1, FNBP1, PTGDS,
AMFR, CXCL13, MICAL2, STMN2, KCTD12, FOLR1, DNAJC6, CYP1B1, SSBP2, SYBU, KAZN, SERPINE1, SYT1, MAP1B, ICAM1, AUTS2, DPYSL2, DDIT4

Down-regulated or lower (46):
AKR1B10, ASPH, BNIP3, CA12, CD24, CD320, CDK1, COL1A2, COL3A1, COXFA4L2, CREB1, CST7, CTSC, DARS1, DCPH1, EAPP, EREG, ETV1, FABP4, FOSB, GOLGA8A, HMGA2, IDO1, IGFBP2, ITM2C,
MMP1, NOX4, PCNA, PLIN2, REG1A, RGS2, RNASE4, S100A2, S100A7, S100A8, S100A9, ST3GAL5, THY1, TM4SF1, TMEM158, TMEM45A, TNFSF10, TOP2A, TSPAN12, TXNDC9, VEGFA

Gene set: LJP005 PC3 24H-radicicol-0.37
